Perturb_13690_OE_ERVK6_SRP050147
Homo sapiens, Harmonizome dataset PerturbAtlas Signatures of Differentially Expressed Genes for Gene Perturbations

OE perturbation targeting ERVK6 in NCCIT cell line (Study accession: SRP050147) (PerturbAtlas)

Set type: gene perturbation
Association: gene-gene perturbation associations by differential expression of gene A following perturbation of gene B
Measurement: gene expression by RNA-seq

Decreased expression (1):
- GRPR (gastrin releasing peptide receptor)
